Organism: Homo sapiens
Source: Harmonizome dataset LINCS L1000 CMAP Signatures of Differentially Expressed Genes for Small Molecules
Set type: small molecule perturbation
Association: gene-small molecule associations by differential expression of gene following small molecule perturbation
Measurement: gene expression by L1000 assay

Increased expression (54):
CDC42EP3, UBE2L6, ARMCX1, F11R, KYNU, SQLE, ZFP36, ELANE, STC1, STS, ROBO1, FHL1, AMIGO2, CRABP2, CAMK2N1, GYPC, MME, LGMN, LOC100505650, MSMO1, ATP10D, YPEL5, PRTN3, GABRP, CPM,
GREB1, MSMB, CDKN1A, SC5D, MPO, INSIG1, IL13RA1, IDH1, PELI1, GLRX, CD44, NSDHL, VTCN1, PSMF1, MEIS2, TNFAIP3, GPER1, ARL4C, CETN2, 1060P11.3, HGD, MAN1A1, ELOVL5, GCLC, FILIP1L,
PIK3CA, HDAC9, HMGCS1, CLIC4

Decreased expression (41):
- TSPAN13 (tetraspanin 13)
- CXCL14 (C-X-C motif chemokine ligand 14)
- FAM216A (family with sequence similarity 216 member A)
- MT1E (metallothionein 1E)
- FABP5 (fatty acid binding protein 5)
- AASDHPPT (aminoadipate-semialdehyde dehydrogenase-phosphopantetheinyl transferase)
- FBXO11 (F-box protein 11)
- FKBP11 (FKBP prolyl isomerase 11)
- CCDC85B (coiled-coil domain containing 85B)
- IGKV1-5 (immunoglobulin kappa variable 1-5)
- SPINK1 (serine peptidase inhibitor Kazal type 1)
- PLEKHB1 (pleckstrin homology domain containing B1)
- ZCCHC24 (zinc finger CCHC-type containing 24)
- IMPDH2 (inosine monophosphate dehydrogenase 2)
- PLS3 (plastin 3)
- GOLIM4 (golgi integral membrane protein 4)
- LAGE3 (L antigen family member 3)
- TFF3 (trefoil factor 3)
- KRT10 (keratin 10)
- AMFR (autocrine motility factor receptor)
- AKAP7 (A-kinase anchoring protein 7)
- ACAT1 (acetyl-CoA acetyltransferase 1)
- PPP1R14B (protein phosphatase 1 regulatory inhibitor subunit 14B)
- BEX1 (brain expressed X-linked 1)
- RPA3 (replication protein A3)
- SMCO4 (single-pass membrane protein with coiled-coil domains 4)
- HOXC6 (homeobox C6)
- PLK1 (polo like kinase 1)
- NGRN (neugrin, neurite outgrowth associated)
- CRYAB (crystallin alpha B)
- CD320 (CD320 molecule)
- MAB21L2 (mab-21 like 2)
- KRT7 (keratin 7)
- HERC5 (HECT and RLD domain containing E3 ubiquitin protein ligase 5)
- LSM7 (LSM7 homolog, U6 small nuclear RNA and mRNA degradation associated)
- DAPK1 (death associated protein kinase 1)
- UBE2S (ubiquitin conjugating enzyme E2 S)
- IFITM2 (interferon induced transmembrane protein 2)
- DCK (deoxycytidine kinase)
- TIPIN (TIMELESS interacting protein)
- LCP2 (lymphocyte cytosolic protein 2)

Set: BRD-A70155556_NP-001236_VCAP_6.0_h_40.0_um
